Organism: Rattus norvegicus
Source: Enrichr library DrugMatrix
Set type: genes differentially expressed in rat or human cells and tissues after a compound
Resource: https://ntp.niehs.nih.gov/drugmatrix/

Up-regulated or higher (318):
Aadac, Abcb11, Acaa2, Acadl, Acadm, Acadvl, Acox2, Acsl4, Acyp1, Adi1, Agxt2, Aifm1, Akr1a1, Akr1d1, Alad, Alas2, Anpep, Ap2m1, Apcs, Apoa1, Apoa2, Apoc1, Arf4, Arl8b, Asgr2,
Atp5f1d, Atp5mc1, Atp6ap2, Atp6v1f, Baat, Bckdhb, Bola1, Bri3, Bsg, Btf3, C13h1orf115, C1qbp, C2, C5h1orf210, C5l1, C9, Calm2, Carhsp1, Cavin3, Ccl6, Cd14, Cdc42, Cdc50a, Cdh1, Cdo1,
CES5, Churc1, Cib1, Cideb, Cisd1, Clk4, Copb2, Cops4, Cops9, Copz1, Cox14, Cox7a2l, Cpn1, Cpt1a, Cr1l, Cstb, Ctsl, Cuta, Cxcl1, Cyb5a, Cyp1a2, Cyp2a2, Cyp2c6, Cyp2e1, Cyp3a18,
Cyp51, Ddc, Ddx1, Decr1, Depp1, Diaph1, Dnase1l3, Uox, Dpp4, Dpys, Dram2, Echdc1, Eef2, Egfr, Eif2s1, Emc3, Enpp2, Ephx2, Erp29, Esd, Ethe1, F10, F5, Fabp7, Fads2,
Fam3a, Fam98a, Farsb, Fbxo9, Fcgrt, Fetub, Fkbp11, Fkbp1a, Fmo1, Fndc3a, Gadd45gip1, Gamt, Gars1, Gbe1, Gc, Gchfr, Gda, Glyatl2, Gnb1, Gnmt, Grhpr, Grpel1, Gspt1, Gsr, Gsta2,
Haao, Hacl1, Hadh, Herpud1, Hnrnpk, Hprt1, Hsd17b2, HSD3B, Hspa5, Immt, Itih3, Itpa, Jade1, Jpt2, Kansl2, Kat2b, Kgd4, Khk, Lage3, Lamtor1, Lamtor2, Laptm4b, Lhpp, Lmbrd1, LOC679725,
LOC685548, Lrp1, Lrp11, Lrpprc, Lsm5, Map4k3, Marchf6, Marcks, Mat1a, Mat2b, Mbl1, Mcee, Mdh2, Mgat4b, Mgmt, Mif, Mogs, Mpnd, Mrfap1, Mrpl16, Mrpl17, Mrpl43, Mrps16, Mrps24, Mrps25,
Mrps30, Mrps7, Mtarc1, Mtarc2, Myadm, Naxe, Ncln, Ndufa10l1, Ndufa5, Ndufaf8, Ndufb11, Ndufb8, Ndufs7, Nedd4, Nipsnap1, Nipsnap3a, Nme1, Nme2, Npc2, Nptxr, Osbpl9, Pacc1, Pah, Pbld1, Pemt,
Pfdn5, Pfkfb1, Pigu, Pkp2, Plbd2, Pnpla2, Pnpt1, Polg2, Polr2i, Pon1, Popdc2, Ppa1, Prdx4, Prkd3, Proc, Psma4, Psma6, Psmb10, Psmb3, Psmb7, Psmc2, Psmd3, Psme1, Psme2, Pttg1ip,
Puf60, Pxmp4, Rab11a, Rab29, Rbis, Rbp1, Rdh5, Rexo2, RGD1561181, RGD1564906, Rheb, Rnd2, Rnf128, Rnls, Rpl23, Rpl39, Rpl6, Rps10, Rps11, Rps15, Rps17, Rps20, Rps6, Sar1b, Sc5d,
Sdf4, Sdhb, Sec11a, Serbp1, Serf2, Serpina10, Serpina3n, Serpind1, Sert1, Slc10a1, Slc22a1, Slc22a18, Slc22a7, Slc25a33, Snw1, Sorbs2, Sparc, Spcs3, Spp2, Stap2, Stat3, Stbd1, Stmp1, Stt3b, Stx5,
Sub1, SULT1C1, Swi5, Tarbp2, Tbca, Tcp1, Tmcc2, Tmed7, Tmem176a, Tmem205, Tmem223, Tmem50a, Tmem53, Tnfrsf9, Tpt1, Trap1, Trappc1, Trappc6a, Tspan12, Tst, Ttc1, Txnip, Uba2, Ube2b, Ube2v2,
Ubl3, Ubl4a, Ufsp2, Ugdh, Upb1, Uqcc2, Urah, Urod, Use1, Vps29, Vtn, Wbp2, Xylb, Yipf1, Yipf5, Ypel3, Zfand6, Zfp36l1

Down-regulated or lower (282):
Aadat Abi1 Acaa1b Acads Acat1 Acox1 Acsl1 Acta2 Adh1c Adhfe1 Adipor2 Adora3 Adtrp Agt Ahcy Ak2 Akr1c14 Akr1c3 Alb Aldh3a2 Aldh6a1 Amacr Amfr Ang Aox1
Apoa5 As3mt Asic3 Tat Atp5f1a Atp5f1c Atp5mc3 Atp5mf Azgp1 Babam2 Bach1 Bmal1 Bzw1 C10h5orf15 C17h6orf62-ps1 C1s C3 C4bpa C4bpb Ca3 Canx Cd302 Cd36 Cd63 Cebpa
Ces1c Ces1e Cfi Chchd3 Chka Chpt1 Clec4f Clpx Clta Cltc Col18a1 Comt Cox7b Cp Crat Crem Crot Csad Csrp1 Cth Cxcl12 Cyp2c22 Cyp3a23-3a1 Dgat2 Dhtkd1
Dpyd Dstn Dus1l Dynlt3 Ebp Echdc2 Echs1 Eci3 Eef1b2 Eef1g Ehhadh Eif5 Enpp3 Ephx1 Etfb Fabp1 Fads1 Fahd2a Fasn Fbp1 Fbxw5 Fgb Fth1 Furin G0s2
Gck Gckr Gclc Ghdc Gjb1 Gk Glod5 Glul Gstm1 Gstt3 Hal Hao2 Helz2 Hhex Hmga2 Hmgcr Hmgcs1 Hnrnpa1 Hp Hsbp1 Hsd17b10 Hsd17b12 Hsd17b6 Hspb8 Hspe1
Ibsp Icam1 Id2 Inhbe Insig2 Insyn1 Itih4 Katnbl1 Kcna2 Kmo Lactb2 Lamp1 Lcat Ldha Ldhal1 Lgals8 Lipc LOC120101643 LOC120102456 LOC302085 Ltap1 Lypla1 Map2k5 Mgst1 Mlycd
Mrpl15 Mrpl27 Mrps5 Msmo1 Msrb1 Mvd Napa Ndfip1 Ndufa3 Ndufs2 Ndufv2 Nfe2l2 Nlgn2 Notch2 Nr1h3 Nr1h4 Nrep Nsdhl Nt5e Nudt4 Oaf Orm1 Os9 Osgin1 P4hb
Pabir1 Pcca Pck1 Pdia3 Pdia4 Pecr Perp Pex13 Pgap6 Pgk1 Pgrmc1 Pgrmc2 Phb2 Phlda3 Pigr Pitpnb Plk2 Pmvk Pnrc1 Pon2 Ppp1r3c Ppp2ca Ppp4r3a Prdx1 Prph
Psmb4 Psmd2 Pts Pxmp2 Rab5if Rack1 Ran Rarres2 Rbm8a Rcbtb2 Retsat RGD1565157 Rida Rnase4 Rnf103 Rpl10 Rpl29 Rpl32 Rps3a Rps5 Rps8 Rpsa Rrp7a RT1-Da Sdhd
Sec11c Sec22b Selenop Selenow Sephs2 Serpina3c Serpina3m Shmt2 Sigmar1 Slc25a20 Slc25a25 Slc25a3 Slc25a30 Slc27a2 Slc38a3 Slc38a4 Slpi Smim14 Smpd1 Snrpb Srd5a1 Srsf5 St3gal6 Stac3 Stard10
Sult2a1 Tacr1 Tfrc Tln2 Tm4sf4 Tm9sf2 Tmbim6 Tmed2 Tmem14c Tmem150a Tmem97 Tollip Tprg1l Tram1 Tsc22d1 Tsku Ttn Tuba1b Txn1 Txndc12 Ubqln1 Ugp2 UGT1A6 Uqcrh Uso1
Vkorc1 Vmp1 Vps51 Wsb2 Ybx1 Zc3h15-ps3 Zfp638

Gene list: Citalopram-40 mg/kg in Corn Oil-Rat-Liver-1d
